Organism: Homo sapiens
Source: Harmonizome dataset LINCS L1000 CMAP Signatures of Differentially Expressed Genes for Small Molecules
Set type: small molecule perturbation
Association: gene-small molecule associations by differential expression of gene following small molecule perturbation
Measurement: gene expression by L1000 assay

Increased expression (46):
- VTCN1 (V-set domain containing T cell activation inhibitor 1)
- STC1 (stanniocalcin 1)
- EGR2 (early growth response 2)
- NIBAN1 (niban apoptosis regulator 1)
- CEP15 (centrosomal protein 15)
- DPYSL3 (dihydropyrimidinase like 3)
- BTG1 (BTG anti-proliferation factor 1)
- 1060P11.3
- PTP4A3 (protein tyrosine phosphatase 4A3)
- LRRC15 (leucine rich repeat containing 15)
- ATF3 (activating transcription factor 3)
- FOSB (FosB proto-oncogene, AP-1 transcription factor subunit)
- SGK1 (serum/glucocorticoid regulated kinase 1)
- TCF4 (transcription factor 4)
- AZGP1 (alpha-2-glycoprotein 1, zinc-binding)
- THBS2 (thrombospondin 2)
- TNFRSF21 (TNF receptor superfamily member 21)
- RGS5 (regulator of G protein signaling 5)
- RGS2 (regulator of G protein signaling 2)
- TWIST1 (twist family bHLH transcription factor 1)
- CCL4 (C-C motif chemokine ligand 4)
- GNAI1 (G protein subunit alpha i1)
- EMP1 (epithelial membrane protein 1)
- SST (somatostatin)
- KLF6 (KLF transcription factor 6)
- PXDN (peroxidasin)
- IL1B (interleukin 1 beta)
- CADM1 (cell adhesion molecule 1)
- ZBTB16 (zinc finger and BTB domain containing 16)
- PRAME (PRAME nuclear receptor transcriptional regulator)
- ALDH1A3 (aldehyde dehydrogenase 1 family member A3)
- EGFL6 (EGF like domain multiple 6)
- GADD45B (growth arrest and DNA damage inducible beta)
- CRABP2 (cellular retinoic acid binding protein 2)
- GAB2 (GRB2 associated binding protein 2)
- EGR1 (early growth response 1)
- MEG3 (maternally expressed 3)
- EGR3 (early growth response 3)
- MMP2 (matrix metallopeptidase 2)
- GPNMB (glycoprotein nmb)
- JUN (Jun proto-oncogene, AP-1 transcription factor subunit)
- ZFP36 (ZFP36 zinc finger CCCH-type)
- HSPA1A (heat shock protein family A (Hsp70) member 1A)
- NR4A1 (nuclear receptor subfamily 4 group A member 1)
- HSPA6 (heat shock protein family A (Hsp70) member 6)
- SNAI2 (snail family transcriptional repressor 2)

Decreased expression (23):
AMD1, QDPR, CXCL12, PALLD, BASP1, CRIP1, PON2, ABCC3, CLU, AQP3, RAD23B, SLC47A1, CPVL, ID1, SFRP1, G3BP2, ATF5, ADH1B, STOM, PRDX2, AK1, TGFBR2, CDKN1B

Gene set: BRD-K28296557_Akt inhibitor IV_HEPG2_6.0_h_10.0_um
